Organism: Homo sapiens
Source: Harmonizome dataset LINCS L1000 CMAP CRISPR Knockout Consensus Signatures
Set type: gene perturbation
Association: gene-gene associations by differential expression of gene A following perturbation of gene B
Measurement: gene expression by L1000 assay

Increased expression (249):
USP7, AKR1C2, SLC38A1, AKR1C1, AKR1C3, S100P, HSPA1A, ADIRF, ODC1, SIK1, FABP4, DHRS2, SPINK1, CCL20, KRT14, TENT5A, CCN2, IPO13, COL16A1, ZNF423, SFRP4, ID1, CXCL1, OSR2, POLR2D,
GAS6, COMP, PRTN3, PPFIA1, MMP3, AKR1B1, BTG1, BMP2, INHBA, JMJD6, POU2AF1, BTG2, SPATA20, STK26, IGFBP6, INAVA, HSPA4L, AEBP1, GAREM1, CPE, SULT1C2, HSPH1, ZDHHC6, KIAA0930, JMJD1C,
YBX3, MX1, PIEZO2, GSTP1, SMAD7, PLEKHM1, TPSAB1, BRD2, RABEP2, SOWAHC, CHAC1, TNFAIP3, IRS1, KRT7, AKR1B10, ID3, GPNMB, ADGRG2, DDX3X, HSPA8, DDIT3, CAV1, TES, RYBP, QPCT,
CFD, ADCY9, TUBA4A, TMEM243, IRS2, RAPGEF2, TACC2, GPRC5B, SPAG9, TSPAN8, CARD10, CYP4B1, LAMB3, CLGN, HMOX1, MICAL1, NPIPA1, ABLIM1, PRRC2C, KCNJ15, ACKR3, POLG2, AOPEP, EIF6, BASP1,
PYCARD, SLC2A6, PROCR, TGFBI, AKAP8L, MYO1B, PPP1R15A, CUX1, NVL, HOXC10, RBM39, CEACAM6, AGR2, NAT1, PAEP, XIC, EMP2, CALCA, INSR, RHOB, ISG20, ABCC1, KLF5, DNAJA1, MYO5C,
MED13, ATG2A, CXCL5, GSPT1, TIMP3, G0S2, AZU1, OFD1, AFF1, MSMB, TOX3, USP9X, PTGES, NXF1, PKD1P1, MZB1, PSCA, KMT5B, TAGLN, TM4SF1, POLR3E, SYNE1, C3orf52, FBXO2, KANK1,
IFRD1, NDRG1, STC1, TUFM, PPARG, LRPPRC, IFI27, CHD7, MBL2, HSPB8, ISG15, MFAP2, AGPAT5, ALDH1A3, TNFRSF17, PMM2, ARHGEF18, RELB, AZGP1, CALB1, PDXDC1, GPX7, TPD52, SLC39A6, AUP1,
MIR22HG, ITSN2, DDX39A, SCUBE2, HIVEP2, SHB, DPYSL2, COL9A2, LITAF, RNF103, FGFR1, CD79A, METRN, SOX4, SRRT, PIEZO1, SLC75A1, CDR2L, ZCCHC2, LUC7L3, XPNPEP1, CYP1B1, MYRF, ZNF318, MAPK8IP3,
FTH1, LHFPL2, CDKN1A, JUNB, CTNND1, KRAS, NPC1, BAZ2A, CHD4, RABAC1, INPP4B, ZC3H12A, AQP3, DACT1, SLC39A8, MCM2, LPCAT1, TGFA, RAP2A, STAG2, TOB1, SLC12A2, POLR3G, RUNX1T1, ELANE,
GOLGA8A, MAPKBP1, IRX5, KDM6A, EIF2AK3, HSPA2, SDC1, TNFRSF21, NADSYN1, CXCL3, PRPF3, RGCC, RBBP6, BRAP, CHD1, COL4A6, SULT1A2, SCG5, PSME4, PAWR, PIR, SQSTM1, FERMT1, LIMK2

Decreased expression (250):
GNAS, HBB, IGFBP5, TIMM9, LTF, TNFSF10, RAD23B, HOPX, SELENOP, CPVL, IGFBP2, SCD5, S100A8, SELL, LRRN3, ARID4A, NRN1, SYNGR3, SPINK2, CD2, NIBAN1, CD48, GGH, IL2RB, TNC,
GSTA4, CD300A, IKBKE, DPYD, TFPI, NUSAP1, SAMSN1, PRF1, CLEC7A, DIRAS3, SNX11, CFI, H2AC25, PRKCQ, AKAP7, PRKAR2B, AIF1, GPR171, NES, F12, SLC15A2, ITGAE, MT3, LY6E, SPARC,
MREG, ECI2, SRP9, AKT3, CAMK2N1, DNAJA3, SPTSSA, CCR7, S100A9, POLE3, CRYL1, SLC4A4, RPL36, HBD, CHN2, AK4, RNASE6, CCR5, IDO1, NEK7, GNG10, S100B, A2M, TMEM176A, LMNB1,
PCLAF, ADM, ANKS1B, NRGN, ARPC5, ARL6IP5, SOX11, GATM, DNASE1L3, NPY1R, TREM1, COPS4, LST1, SLA, TIMM8B, CD59, NDUFB5, GNAQ, CD3E, FAM162A, CD14, BBOX1, CD86, CNIH1, MAT2B,
COMMD8, GLUL, NIPSNAP2, RNF130, SIRT3, PFDN5, COMMD10, CXCL12, CD163, SLC35A5, MANSC1, CD53, SPINK5, SV2A, RGS4, GIMAP4, KLRB1, CXCL14, LAIR2, SPARCL1, PEA15, MSMO1, PHLDA1, IL2RG, SERPINA1,
PDIA3, MRPL19, SLC4A1, PLSCR4, SNUPN, FABP7, PRPF4, F2R, GPR37, RPL26L1, ADAM28, THYN1, MEN1, HLTF, NDUFS4, CARTPT, AUH, GBP1, CRIP2, GIMAP5, TLR4, S100A7, CD247, THOC7, ABHD10,
AGTR1, HILPDA, PADI2, NUDT11, CYP1A2, KRT10, RPS17, DMD, TYROBP, SEC23A, DCUN1D4, CASP2, NDUFA6, FOXG1, C1QA, MGST3, NTAQ1, CD200, FGR, GNLY, C1orf54, PTCH1, NDUFB1, ANXA1, SDHD,
EIF3E, SASH3, LCP2, FAM3C, TNIK, VCAN, CYBRD1, PROM1, COX7B, LMO3, ALAD, RGS10, PPBP, CSRP3, MXD3, HPF1, MT1H, PLGRKT, SCP2, REEP1, TNFSF4, PEX2, SFTPA2, IL17RB, FCGBP,
TMOD1, ADAM19, ATG3, RMI1, GAPDH, HLA-DOB, SLC17A1, ITK, CNOT8, CD3D, FGL2, LAPTM5, CD33, PSIP1, ATP6V1D, RSL24D1, MS4A4A, GLO1, ELOVL5, JAKMIP2, AKR7A3, TAL1, DDAH2, MOCS2, CCNA2,
SFTPC, GZMB, CHRNA3, PSMA2, MPZL2, NDFIP1, NDUFB6, SSX2IP, GANAB, FCN1, VSNL1, SLN, GSTO1, KIFAP3, GZMA, TCEAL1, HOXB5, UQCR11, MT1G, PCYOX1L, TADA2A, P2RX4, PLA2G2D, DCPH1, PPA1

Gene list: TNFRSF10D
tumor necrosis factor receptor superfamily, member 10d, decoy with truncated death domain. The protein encoded by this gene is a member of the TNF-receptor superfamily. This receptor contains an extracellular TRAIL-binding domain, a transmembrane domain, and a truncated cytoplamic death domain. This receptor does not induce apoptosis, and has been shown to play an inhibitory role in TRAIL-induced cell apoptosis. [provided by RefSeq, Jul 2008] (NCBI Entrez Gene Database, 8793)
Link: https://ncbi.nlm.nih.gov/gene/8793
